Gene list: CB-75-PH34_10uM
Species: Homo sapiens
Database: Harmonizome dataset NIBR DRUG-seq U2OS MoA Box Gene Expression Profiles
Description: Dose=10uM, Eleclazine, Nav1.5 channel inhibitor targeting SCN5A (Novartis, 71183216)
Link: https://pubchem.ncbi.nlm.nih.gov/compound/71183216
Set type: drug perturbation
Association: gene-drug perturbation associations by differential expression of gene following drug perturbation
Measurement: gene expression by RNA-seq

Increased expression (4):
- RPL37 (ribosomal protein L37)
- FKBP1A (FKBP prolyl isomerase 1A)
- TIMP1 (TIMP metallopeptidase inhibitor 1)
- HDAC5 (histone deacetylase 5)
